# BRD-K87927290

Organism: Homo sapiens
Source: Harmonizome dataset LINCS L1000 CMAP Chemical Perturbation Consensus Signatures
Set type: small molecule perturbation
Association: gene-small molecule associations by differential expression of gene following small molecule perturbation
Measurement: gene expression by L1000 assay

Increased expression (213):
SEM1, KIT, PPP2CA, CD46, ACTA1, N4BP1, AKAP5, GADD45B, ICAM4, PCSK2, EIF2S2, PRUNE1, IFITM1, TNFRSF1B, HAPLN2, DRC11, ACTN3, MOG, IFIT3, CSE1L, RIPOR2, FFAR3, REEP5, CYTIP, GLO1,
COPS2, FEZ1, C5orf15, ST6GALNAC5, IL4R, PIK3R4, SETD3, SAMHD1, SESN1, HDAC2, NINJ2, ISL1, TAP1, CALCB, ACTN2, TPM1, CAB39, MED20, BLTP3B, IFIT1, ADAMTS1, PRKCB, PICALM, CCNG1, CDK13,
OSBPL9, SYPL1, NKX2-2, ACTC1, CD69, MYH3, AGPAT1, THYN1, CRLF1, TNNC2, DOK2, CDC37L1, OTULINL, CYP1A1, MYOZ1, BCL11B, TJP2, NDUFS1, TSPAN8, CEP55, IDO1, MYH8, KCNC2, NPY5R, CHRNE,
MVB12B, SRD5A1, PTPN22, GPR183, CTF1, NPTN, SERPINI1, MSH2, CEL, PPP1R16B, MFAP3, TMEM131L, GRAP, PTPRC, LIM2, TMED7, STYXL1, ARHGAP26, RDH8, DHX15, GCA, GFI1B, MIS18BP1, OSBPL8, ADAMTS7,
MAPRE1, LMO3, CCL11, CKM, TMPO, TOP2A, TMEM87A, WAPL, MYL12A, PFDN2, DNAJC9, SH3BP4, HSPA2, F10, CASQ2, EPYC, TAP2, FCN1, POP4, MAG, SEPTIN7, HAUS3, CSRP3, COPS5, PART1,
G3BP1, AOAH, CCDC88C, CORO1A, DCTD, CCNB2, ITGAL, PFDN1, COPB1, ROBO4, PSMA2, CCNE1, RGN, CLDN10, LDB3, PSPC1, SRPK3, TTN, BARX1, CCND3, INTS6, DLG2, ADIPOR2, CDC14A, BPIFA1,
MYOT, HSP90B2P, MTDH, MTO1, NCAPD3, TLL2, TIMM17B, LTA4H, PTTG1IP, KLKB1, JAM3, TP53BP2, ADAMTS8, CUL3, CDC5L, SMPX, UAP1, RCL1, STMN4, ESD, TBC1D4, TIMM22, SEPTIN2, FASLG, CCT4,
DDX50, UTP20, TMEM33, ITGBL1, COX7A2L, TMEM258, RPLP0, FGL2, CXCL13, UCHL3, POU4F2, CCT6A, COMP, TNFAIP6, MYL2, MMRN1, NAA50, RTP4, COBLL1, GTF3C3, VPS41, TMEM70, CLINT1, FNBP1, DUT,
ATP2C1, MYL11, FNTA, CCT3, ART1, PUM3, TEK, APOBEC3B, STX17, MAP6D1, BICRAL, MNDA, RPL9

Decreased expression (226):
MAN2B1, SIRT7, SLC16A6, IKBKB, TSN, CSNK1D, RPL32, CNTN1, AP1B1, ACOT11, EEF1A1, NME1, IL13RA1, CITED1, NR2F1, TRIM9, C10orf88, GGA2, ZNF395, NETO2, KDM4B, ENO2, RNFT2, LEP, RNF24,
RFNG, ABCG2, RNF186, SLC3A1, CYBC1, MEGF8, VPS72, CDHR5, PTPRK, DNAJC22, AP1G2, DENND5B, PTPN18, PHYH, POM121L9P, ACADS, POU3F2, VPS9D1, RGP1, SLC39A14, FOXD1, PCGF2, COQ4, RPL37A, TRADD,
GCNT3, GPR161, RPL19, FXYD2, WLS, CIB1, ZNF14, ETV1, CTNNB1, YJU2B, RPS11, ZNF107, SPATA7, LINS1, HGS, GSTM4, ABCA7, PFKFB3, KRT85, SUGP1, MAU2, RAB29, BCO1, TMEM147-AS1, IGSF9B,
MMP15, VGF, IMPDH1, INHBB, FHIP2B, AK4, PRR13, ZNF484, BICD1, EFNA4, DENND2B, HNRNPH1, CCDC57, MTG1, SLC67A1, TRAF3, NFIB, GAA, RDH5, CIAO3, SRSF6, ZNF195, APOL2, KATNIP, ANKFY1,
ZNF212, RPGRIP1, RPL23A, NDP, HDAC4, NUDT18, F12, PTCH1, PES1, FANCI, ACAD10, RPS18, CRAT, PLIN1, PPARD, LGALS9, KRT76, ATP1B2, NHERF1, PHLPP2, FABP7, DHDDS, MATCAP2, MT1H, WDR6,
MAPK8IP3, ABCC1, RALGDS, SLC2A11, MT1F, TSPO, OS9, SFMBT1, ANAPC2, PLEKHA1, BLTP2, SFXN1, GATA4, PKM, OPRPN, GMIP, KIF5C, MATN2, GPS1, MID1, IPO9, MUTYH, IPPK, SLC25A10, CCDC85C,
HDHD3, PLEKHS1, SLC6A2, ADAT1, BCKDK, QSOX1, ZNF112, CCS, SIN3B, PATZ1, PROS1, HECTD3, WDR45B, CDHR2, SULT1A1, SPATA20, NARF, ZNF562, RPS26, TRIM31, ZNF354A, ZSCAN2, ALDH1A1, ERH, PDK4,
SORCS3, DEPDC5, TNK2, CLMN, MTCL2, NHLRC2, ANXA10, RIN3, NFIC, EPO, BORCS6, SLC4A7, ZMYND8, MPST, ZNF221, ERCC1, FANCA, NPLOC4, MLF2, H2BC5, DPEP2, MT1HL1, GTPBP3, MZF1, ARHGEF18,
ATP6V0E2, LCAT, TFF1, ABHD14A, TTYH1, TMPRSS2, METTL1, SYNGR2, DGKA, TNS1, MECP2, LRIG2, ENGASE, VPS37B, HIF1AN, ZP2, SMG7, CFD, KLHDC8A, FPGT, MTUS1, PPIA, IKBKE, LRCH4, HTRA1,
ZNF23
